Organism: Homo sapiens
Source: Enrichr library LINCS L1000 Chem Pert Consensus Sigs
Set type: genes differentially expressed after treatment with a drug or compound
Resource: https://maayanlab.cloud/sigcom-lincs/#/Download

Up-regulated or higher (247):
A1CF, ABCG2, AFP, AGR2, AGT, AHNAK, AK2, AK4, ALAD, ALDH1A2, ANGPT1, ANXA5, ANXA6, AOC1, AP1S1, AP1S2, AREG, ARHGEF3, ARL6IP5, ARPC5, ASCL1, ASH2L, ATP2B4, ATP6V1D, BBOX1,
CA9, CALD1, CAMK2N1, CAPN6, CAPZB, CARHSP1, CARMIL1, CD2, CD200, CDC42, CDH2, CDH3, CDK2AP2, CHI3L1, CHPT1, CLIC3, CNN1, COL15A1, COL9A3, COTL1, COX4I1, CST3, CTSB, CTSH, CX3CL1,
CXADR, CXCL8, DACH1, DAXX, DCPS, DEFB4A, DES, DET1, DLST, DNAJB9, DNAJC7, ECHDC2, EEIG1, EIF1AX, ELF5, EML4, ESRP1, EXOC5, F2R, F2RL1, F5, FABP1, FABP7, FAM162A, FCGBP,
FGF1, FLI1, FYB1, GALNT3, GANAB, GBP2, GGCT, GGH, GLE1, GMDS, GNA13, GNAS, GPER1, GPX2, GSN, GUK1, HACD1, HERPUD1, HIPK3, HOMER1, HOPX, HOXC6, HP, IDE, IFI30,
IGFBP2, IGFBP5, IL6ST, INPP5F, ITGA4, ITGA6, JAK2, JAM2, KCTD12, KCTD20, KLK10, KLK11, KLK12, KLK13, KRCC1, LILRA4, LMO4, LRBA, LTA4H, LTBP2, LYN, MAF, MAFB, MAP2K6, MAPKAPK2,
MAX, MEF2C, MELK, METRN, MEX3D, MGP, MICA, MMP12, MMRN1, MRPS16, MSMO1, MSRB2, MXRA5, NAGK, NDRG1, NFYA, NPDC1, NPHS2, NRN1, NUDT4, OLFM4, P4HA1, PADI2, PAH, PALLD,
PCP4, PDIA3, PDZK1IP1, PEBP1, PEG3, PGAM1, PHLDA2, PI3, PIP5K1A, PLA2G2A, PLAT, PLBD1, PLEKHJ1, PLSCR4, PODXL, PPP1CA, PRKAG1, PRKCA, PRKCH, PRMT1, PRPF4, PTX3, PUDP, QPCT, RAB25,
RAD23B, RANBP9, RARRES1, RBBP4, RBP1, RDH11, REG1A, RHCG, RHOB, RNF130, RNF167, RNH1, RPS26, S100A10, S100P, SATB2, SCAMP1, SCD, SDF2L1, SEL1L3, SELL, SEMA4C, SERPINA3, SERPINB4, SERPINB6,
SFRP4, SGPP1, SH3GLB2, SLA, SLC6A14, SMC1A, SNCA, SORD, SPAG4, SPCS1, SPINK1, SPINK4, SPP1, ST3GAL5, STAP2, STC1, STEAP1, STIMATE, SULF1, TAF15, TAGLN2, TBC1D1, TBC1D4, TCAF1, TCN1,
TFF1, TFF3, TGFBR2, TMED9, TMEM9B, TMOD1, TMT1A, TOX3, TRAPPC3, TUBB, TUBB2A, TYRP1, UBE2E3, UBE2S, UGCG, UQCRH, UTRN, VAMP8, WDR82, XPO7, ZFYVE21, ZNF586

Down-regulated or lower (248):
SUPV3L1, MAGEA3, RNASE1, PHLDA3, DGKD, SLC16A6, ME3, AKR1C2, GCLM, VTCN1, PFKM, HDC, MOK, ACSL1, CYP1B1, HSPA8, EIF1AY, KLHL41, RUNX3, EXT1, COL16A1, FRZB, ITGA5, C2CD2, DLK1,
CSTA, RNF19B, SCGB2A1, BTBD3, BCL2L2, MTMR2, DAPK1, ANXA1, CELSR1, PCNA, HSPA9, RIN2, POLR2I, PSMB8, SORBS3, AKR1C1, SERPINB2, SLCO3A1, ELN, IPO13, PPP1R1A, SCGB1D2, GALC, ITGB1BP1, SLC22A1,
INHBB, SCGB1A1, RTN1, PIGB, ADIPOQ, ABHD3, HNRNPA1, BCAM, TPSB2, TGFBI, PRKCI, BAZ2A, CASP10, MSMB, HLA-DQA1, RCBTB2, PRKD2, SNX7, RRAD, STK32B, ADAM9, HNMT, RTN2, SHC1, GNG11,
ADCY1, PDGFC, GCC2, AXL, CD9, FGFR2, CYP2A6, IL1R1, SH3BGRL, AKAP12, C1QB, CD44, AKR1B1, MN1, PIP, DSE, SCG5, ARNT2, ASL, RND3, EFHC1, PDE4A, TCP1, PAX5, KRT7,
DENND3, UCP2, TNFAIP6, RNF115, PAPSS2, RELB, TENT4A, SAMSN1, GRK5, MCAM, FABP6, CPM, MMP2, MAP1A, ALOX15B, LXN, ENG, CD40, SLPI, MYBPC2, IL11, EHD2, CLU, C1QA, PTPRN2,
SLC35D1, SEZ6L2, CAV2, FKBP4, PON3, WDR13, DDX3Y, DNAJA3, ABCC1, SLC39A8, LDOC1, RGS16, STAT6, IL6, CD55, DCLK1, PKP2, JAG1, APOD, SPHK1, LYZ, CBS, CHN1, SLCO4A1, SOCS1,
PLEC, MT1M, VAMP1, TIMP1, IRF9, ORC1, KRT17, MAP3K7CL, TFR2, CPB1, FADS3, PDE4DIP, NID2, KLF13, PLA2G4A, NTRK2, RPS4Y1, ASS1, RBM3, SNAI2, KRT19, P4HTM, RBCK1, STEAP3, LPAR2,
SYBU, BICC1, REV3L, PDLIM7, KRT14, ZZEF1, BRD4, AKR1C3, LGALS3BP, CSGALNACT1, LPAR6, MAPK8IP3, YBX3, KDM5D, TUFM, NEIL1, SYT1, ZNF512B, CDS2, IKZF1, COL3A1, ETS2, MET, SCN3A, CDC20,
STAP1, TPSAB1, PRTN3, GREM1, S100A9, HOXB2, NFATC3, LRP8, ACTA1, DNM1L, SDC4, GNMT, RYR1, FZD10, PTP4A3, CAMSAP2, CCN3, CYTIP, AOC3, MEST, LPL, TM4SF1, NOTCH2NLA, ANXA4, NPY1R,
NVL, BGN, FUT1, PLXNB2, TMPRSS3, JCHAIN, CLEC3B, PID1, SNAP25, PTH2R, PLEKHM1, CD19, AVIL, CFD, GADD45A, SCUBE2, GUSB, BMP2, SLC30A1, TGFB1, SCG2, CFH, MUC16

Gene set: Lodoxamide
